kanamycin-3224
Homo sapiens, Harmonizome dataset CMAP Signatures of Differentially Expressed Genes for Small Molecules

Set type: small molecule perturbation
Association: gene-small molecule associations by differential expression of gene following small molecule perturbation
Measurement: gene expression by microarray

Increased expression (95):
OVGP1, PVT1, DICER1, PTCRA, RPL23AP53, CAPZB, FRMD4A, ADCK2, SNCA, HDAC5, WLS, ZNF589, CASP4, ARHGAP26, CD58, FLT3LG, RND2, URB1, NFKBIL1, ALS2CL, TAB1, ASIC2, RALGAPA1, SSX3, SLC28A1,
H2BC17, MEG3, SPTB, KRT83, PTPRM, SORBS1, SIRT6, TNFRSF25, RPL10, SCN11A, TMT1A, ROBO4, FGF2, XRCC4, TOR4A, RSU1, PRB1, TRPC1, MTOR, EIF2AK2, CYP2D6, PTHLH, CD300C, NOD1, SLC6A6,
IGHG1, UTRN, ZNF280A, COL6A1, CLSTN3, FCMR, PRDX2, CNTNAP2, ZFP36L1, GLIPR1, LTBP2, OVOL1, CCL13, MTMR3, FAIM2, SARDH, ABCB9, PIP5K1A, PITX1, SYT5, HP, SLC30A5, ERAP1, STXBP5L, TFR2,
TFEB, PIPOX, PLAU, TAP2, BGLAP, KIF25, CPA4, TMEM53, HGF, HSPG2, GSTA1, SCRN3, FER1L4, ALDOB, WNT5A, SIRPA, IL23A, LRRFIP1, ENTPD1, EDN3

Decreased expression (98):
ACAD10, ANKRD2, ARRB1, BAHCC1, BCOR, BICRA, BMP4, CASP3, CBX7, CBX8, CD83, CDK20, CEMIP, CHST11, CLCN2, CLIP4, CNGB3, CNR2, CRABP1, CRELD1, CRLF1, CRYGC, CST6, CTDP1, CTNNBIP1,
EEF2KMT, EIF5A2, EMSY, EXD3, FAM169A, FARP2, FBXL2, FUT4, FUZ, GATA4, GLCE, GLI3, GNG4, GPRASP3, H2AC15, H2BC11, H4C6, HOXC5, ITGA5, ITPKB, JHY, KLF3, KLF7, KLHL12, LSM14B,
LYZ, LZTS3, MRPS18C, MTMR6, MUC3A, NBEAL2, NLGN1, OTUD3, PCBP4, PCDHB3, PCSK7, PGPEP1, PIGQ, POLL, POM121, PPIP5K1, PSKH1, PYCR3, REM1, RGS20, ROM1, RSPH14, SAYSD1, SLC35C1, SRD5A3,
STEEP1, TCTA, TDRD1, TFAP4, TH, TIMM50, TM6SF1, TNS2, TRIM5, TSPAN15, TSPAN5, TUBA3C, TUT1, VCPIP1, VEGFC, VPS50, WDCP, WDR91, ZBTB22, ZNF428, ZNF510, ZNF552, ZNF8
